# Mononuclear Hsa Circ 0005836 Diagnostic Biomarker GSE102272 1

Organism: Homo sapiens
Source: Enrichr library RNAseq Automatic GEO Signatures Human
Set type: genes differentially expressed between conditions of a GEO RNA-seq study

Up-regulated or higher (250):
TNFRSF13C, MUC4, ARPIN, RUSC2, PRTN3, DEFA1, MTRNR2L11, CTSL, H2BC15, DEFA3, RFLNB, VEGFA, IER5, SLC2A5, MUC17, TRAF4, MAFG, ANXA3, HBB, PLBD1, LDLR, SWAP70, ABCA13, GPR84, SOCS3,
AL358113.1, UPP1, EMP1, IRS2, HYDIN, CKAP4, GAPDH, EMP3, MTRNR2L6, ALDH3B1, FOLR3, TBC1D2, LYZ, H3C12, HRH2, ERBB4, ABCA1, NINJ1, PIWIL4, LILRA5, S100A8, B4GALT5, PGLYRP1, JUN, HBA2,
RP1-34B20.21, IFITM10, KCNK5, H2BC5, ZNF285, CDKN1A, GNA15, IGHV3-23, FLVCR2, MKI67, TRPS1, STAB1, H1-10, AL513122.2, H2BC8, COX4I1, FCN1, ZNF331, H2BC14, FLG, CEACAM8, S100A9, OLFM4, CD14, TDRD15,
NPC2, CD24, H3C15, SLC4A1, FCER1G, HBEGF, PLXNB2, SLED1, SBNO2, HMCN1, FOSL2, MUC12, TAMALIN, H2BC13, H4C14, PRRT4, HMOX1, CPVL, ELANE, DUSP3, HBA1, VCAN, CD300E, E2F2, SCPEP1,
IGFN1, PIM3, TMEM176B, CTB-159G17.4, PLK3, SLC43A3, PLAU, KLF4, H2AC16, H2BC11, MMP9, ASAH1, H3C2, AZU1, TKT, CD1D, CTSA, HLA-DRB1, H2BC9, DYSF, RP11-958N24.2, ZFHX4, PYGL, INHBA, LGALS3,
CAMP, GRN, SCN1A, BPI, PIM1, GRINA, C19orf38, RAB34, DNAH14, ATP8B4, EYS, C10orf55, H2BC3, ARG1, MUC3A, TSPYL2, HK3, CEBPE, SLC2A3, NAPRT, MPP1, H3C14, BCL3, BMF, H2AC7,
H2AC21, TNFAIP2, LCN2, STX11, CTSZ, ICAM1, CH507-42P11.8, FUT4, H2AC17, HP, FAT3, H4C1, MET, AGAP3, FAM135B, PFKFB3, ALAS2, MPO, GADD45B, KREMEN1, WARS1, H3C7, CD177, PCLO, HLX,
FCGR1A, MMP8, LIMK2, IFI30, NBPF26, SEMA6B, HYDIN2, HLA-DRB4, AGFG1, CD63, CYBB, CAPG, H2BC7, CLTCL1, CTSD, IER3, H2AX, LTF, SLC8A1, FN1, CDKN2D, CTSG, ZEB2, PYURF, CD82,
ZNF717, FLT3, HK2, CLEC11A, MTRNR2L1, C1QA, GM2A, H2AC12, HES4, ITGA9, MUC16, H2BC4, HMGB2, H3C8, NIBAN2, IL1RN, DUSP10, H2AC13, H2BC18, ULK1, EMILIN2, ACSL1, DEFA4, H2BC17, DDIT3,
CTTNBP2, LONRF3, TLE3, SLC3A2, MARCO, H1-0, H1-2, SPTA1, H2AC19, TOM1, METRNL, CEBPB, STOM, PGD, RAB20, DEFA1B, FAT1, MAFB, RYR2, H3C10, CTNNB1, ACVR1B, RUMY3, CHIT1, CHMP4B

Down-regulated or lower (250):
ABI3, ACO1, ACVR2A, ADAMTS10, ADGRG1, ADGRG5, AKR1C5P, AL513122.1, ANKRD20A11P, ARHGAP10, ATP2B4, ATP6V0E2, ATP8B2, B3GAT1, BCL7C, BTN3A1, BTN3A2, BTN3A3, BTNL8, BYSL, C1orf21, C1orf74, CA6, CARNS1, CCL5,
CCM2, CCND3, CD226, CD247, CDC16, CDC25B, CH17-472G23.4, CHD5, CLDND2, CLEC4C, CMKLR1, COL13A1, COL5A3, CORO1C, CRPPA, CTD-2192J16.20, CTSW, CX3CR1, CXCL8, CXCR2, CXCR3, CYP4F35P, DEGS2, DENND2D, DIP2A,
DNAI2, DNAJC3, DNAJC6, DNLZ, DNM3, DOCK9, DTHD1, EFCAB12, EGR1, EGR2, EGR3, EIF3CL, ELMO3, EPHB1, ERBB2, ERV3-1, ESRP2, EVL, FAM43A, FAM86B3P, FCRL3, FCRL6, FUT8, GAPDHP61, GATA2,
GDF7, GDPD3, GHRL, GIMAP6, GNLY, GOLGA8B, GPR68, GTF2H2, GUCY1B1, GVINP1, GZMA, GZMB, GZMH, GZMM, HIVEP2, HLA-DQB2, HLA-DRB5, IFIT2, IGHV3-21, IGKV2-30, IKZF2, IKZF3, IL2RB, IL7R, INGX,
IRF4, JAML, KCNS1, KIF7, KLRC1, KLRD1, KY, LBH, LDLRAP1, LLGL2, LRRC37A4P, MATK, MED25, MEIS2, MMP23B, MMP25, MMP28, MORC1, MYBL1, NCAM1, NCR1, NFATC2, NFE2L3, NHERF1, NHSL2,
NLRC3, NMUR1, NRIP1, NTPCR, ORM2, PACSIN1, PAFAH2, PCDH1, PCYOX1L, PDGFRB, PDZD4, PHOSPHO1, PIGN, PLA2G6, PLD4, PLEKHF1, PLEKHG3, PNMA6A, PODXL, POLR2J3, PPBP, PPP1R10, PRAG1, PRF1, PRMT2,
PRR5L, PSD4, PTCH1, PTCH2, PTGDR, PTGDS, PTGS2, PYGM, QTMAN, RAB11FIP1P1, RAB27B, RASA4B, RASGRF2, RASGRP1, RBBP8P1, RBPMS, RESF1, RGPD1, RGS2, RIMBP3, RIPOR2, ROCK2, RORA, RP11-235E17.2, RP11-423H2.1,
RP11-434D12.1, RP11-44F14.1, RP11-466H18.1, RP11-514P8.6, RP11-577H5.5, RP11-814E24.3, RP11-98J23.1, RSU1, SAMD3, SBK1, SCML4, SCRT2, SFMBT2, SGCD, SH2D2A, SIDT1, SLAMF6, SLC24A1, SLC37A4, SLC9A9, SLFN5, SMYD2, SNX18P13, SPDYE16, SPON2,
SPRN, ST6GAL1, ST8SIA1, SYTL2, TBC1D10C, TBC1D19, TBC1D29P, TBC1D3B, TBX21, TC2N, TGFBR3, THBS1, THEMIS, TLDC2, TMEM250, TNFRSF10C, TPD52, TPTEP1, TRAF3IP3, TRANK1, TRDC, TRDV2, TRGC1, TRGC2, TRGV1,
TRGV2, TRGV4, TRIM74, TSPOAP1, TTC22, TTC27, TTC33, UBAP1L, UBASH3A, UBE2F, UBXN7, USP28, WDR74, YPEL1, ZBED2, ZFYVE28, ZNF117, ZNF208, ZNF354B, ZNF626, ZNF683, ZNF831, ZNF862, ZNF890P, ZSWIM5

Study: GSE102272
